Perturbed factor: AR (DataSet_03_011)
Species: Homo sapiens
Database: KnockTF
Method: differential expression after knockdown or knockout of a transcription factor or cofactor; direction is not given

Most changed genes, in the source's order (500):
KYNU, COL5A2, IGFBP3, PCDH11X, KLK2, ECM1, HOXC13, SI, MATN2, NAIP, AMIGO2, PEG3, ACP3, PRKD1, AKR1C3, NCOA7, KCNJ2, SNRK, KRT6C, FN1, SSBP2, TRPC1, TRIM45, KLF10, PGC,
ANTXR1, MID1, ATP2B1, PMAIP1, PAM, ENPP5, NPAT, HOXC9, ITK, BCHE, ZSCAN26, ACKR3, PRKAR2B, LRBA, MYLK, CDKN1A, ZZZ3, SS18, ID2, QSOX1, COLEC12, ID1, TARBP1, PAK2, MANEA,
CBLB, SERPINB5, ABCG1, PTPRR, SELENBP1, PATZ1, PLCB4, MAK, AKR1C1, NCOA3, BARD1, MME, LRRN1, GRB14, ZNF318, RBAK, ARHGEF12, EP300, OPRK1, VAV3, LRRC31, ST7, NPPC, SLC15A2, RELN,
IL1RN, SMC6, EPS8, ST6GALNAC1, SERPINI1, ACO1, CHD8, SDC4, RASA1, INPP5D, BTD, NDRG1, FOS, NFKB1, TAF1, ALDH2, PPP2R2A, HADHB, SYTL2, CPSF6, PHYH, TCF7, TARP, TRAM2, ADD3,
PEPD, KAT2B, TRPS1, GRB10, MEST, SMARCD3, ARID1A, ATP11A, AGL, ESD, CDK8, ACAT1, HIVEP3, JUP, CITED2, MYOZ1, ZAP70, MAP3K8, MICAL1, KDM3A, TWF1, PA2G4, CPD, APC, CDK4,
FKBP5, UGT2B15, NFIA, IPO5, LRRC14, KAT7, STXBP1, SMAD3, CD302, ACTG2, CAPRIN1, NIPSNAP3A, HIBADH, MYC, ZNF211, PTEN, SRSF2, KDM5B, RLN2, RNF6, SMAD7, H3C10, NET1, MRPS27, ZNF148,
FERMT2, DDC, CA12, NSD1, FUCA1, PURA, UBE3A, PLA2G4A, KDM5D, IDE, CDH3, RIPK1, NRIP1, CRAT, ATP6V1A, PTPN11, DTL, GABRB3, PRDX3, INPP5A, TIGD1, INHBB, RAD9A, PNRC1, EXTL2,
DDX5, ABI2, GALNT3, OTUD4, PPP3CB, NSF, SORT1, DYRK1A, AIF1, NFIX, PMS1, RNF182, EXT2, ITGA3, MSH3, DDR1, DYNLT3, HES6, LOXL2, HERC1, JUN, NR2C1, GSK3B, FGL2, KTN1,
DSP, LAMA4, NRF1, TCF4, TBP, KDM5A, EHMT2, CCNG2, DECR1, TUBGCP3, SIRT1, ABR, CD69, MSMO1, CREBBP, PCSK6, NCOR1, DNASE1L3, MAF, DDO, PRKAR1A, COPS2, LMO2, RBMX, FLOT2,
DPYSL2, CLK2, MXI1, LGALS8, GCG, SOD3, ZNF195, HS3ST1, BPTF, ADSS2, GHR, GCA, GTF2I, MX2, NCOA6, EIF2S3, GALNT1, ZNF133, TFRC, CTNND1, ME2, KHDRBS1, MACROD1, HMGN3, SKP1,
RAB6A, IFNGR2, SLBP, RAD50, SMAD6, ZNF177, ST3GAL1, CARM1, PRKACB, SYNJ1, EXT1, HSD17B12, VPS41, CLCN3, CSTB, PSMA1, SLC4A3, PIAS3, CLU, ZFX, SART3, JADE2, MEF2A, ZNF174, GRB2,
SMARCC2, MOCOS, CYP27B1, PRIM1, BAZ1A, CBX1, ADARB1, ZNF77, WASF3, MAPKAPK3, SPDL1, KLK3, CFHR4, AKAP13, CIRBP, LCP1, AZGP1, ATP2A1, ACTN4, SMARCA1, NENF, SLC22A3, EIF5B, CYP3A4, GEM,
GGCX, SLC26A2, PSPC1, ELL2, SCNN1A, ENO2, PTK2, CACNB3, SMARCAD1, COL13A1, ACTR3, UBE2V1, SNX19, SMPD1, SCN1B, SUCLG1, NELFCD, MKLN1, NUCB2, VAPA, PAQR8, MAPT, FBXO7, DDX17, ADH5,
MT1B, APOD, GTF2E1, RANBP9, CALD1, RPLP0, GPI, HIP1, ALCAM, RELA, HEY2, PBX2, PIK3CB, HSD17B6, PTPN21, GNAI2, NCOA4, TRIP4, TFG, TMPRSS2, MSR1, RHOA, NCK1, OGT, MGMT,
MAZ, SEPTIN7, NDUFA12, XPA, SMARCD1, GSTM3, TIA1, PDE4A, NSD2, PRAME, GOLGA1, EXO1, LAT2, SLC12A2, HNRNPA1, CD59, CRY1, RCHY1, UGT2B17, SMARCC1, MYCN, PTPN12, CRIP1, IMPA1, ADORA2B,
ANP32A, SVIL, SEC24A, THRA, OSR2, HSD17B3, ZIC2, USP14, HLTF, DNAJB1, ERCC1, THOC1, CRYZ, CYP7A1, TRPM8, TSC1, SNTA1, SUSD6, COL7A1, SEC14L1, SNAP25, COMMD1, GCH1, MTDH, NCOR2,
EFCAB6, PTPA, SDCBP, PAK1IP1, ARF6, PKIB, YY1, ST13, GDI2, NFIL3, ACVR1, CLDN12, DDB2, NUDT4, FKBP4, NCOA1, ATF6, ZNF268, ADK, TSNAX, CTBP1, TOB2, AATF, PYGB, GATA2,
OCLN, BMP2, CALCRL, FBXW2, PACSIN2, GUSB, SFRP1, PRDX1, MERTK, HEY1, AKR1C4, SDHA, TRIM35, TMEM39A, SENP1, PPIB, SPDEF, CDC27, CENPE, HOMER2, PDE7A, ARHGEF5, CUX1, PITPNB, ARCN1,
HPRT1, PIAS1, LPGAT1, FOLH1, RAD54B, KIF20A, UBE2E2, EPHB4, TRIM68, UBE2I, FLNA, HSD3B1, SORBS3, GOLIM4, FEZ2, IDH3B, PPP1CC, HSPA2, CPS1, ASRGL1, POLR2A, RCN1, COL16A1, SLC16A6, RAP1B,
CCNF, PGRMC1, COX5A, CTSB, SLC20A2, ATP1B1, FABP3, DYNLT1, RBM6, NCBP2, KDM4C, RAB7A, PPARGC1A, NKX3-1, IGFBP6, EXTL3, DDX6, NUDT5, ATP2B4, BRCA1, TLE1, PDLIM7, PKN1, BAG1, MAP3K11
